Gene set: Famotidine-1200 mg/kg in CMC-Rat-Heart-3d
Species: Rattus norvegicus
Database: Enrichr library DrugMatrix
Set type: genes differentially expressed in rat or human cells and tissues after a compound
Resource: https://ntp.niehs.nih.gov/drugmatrix/

Up-regulated or higher (311):
Abra, Acaa2, Acsl1, Acta1, Adamts1, Adamts9, Adora3, Adprhl1, Adra1b, Ak3, Akr1c14, Alas1, Anxa1, Anxa5, Apoo, Araf, Arl4a, Atf3, Atp5f1d, Atp5mc2, Atp5mf, Atp5pb, Atp5po, Atp6v1f, Bnip1,
Bola1, Bola3, Bsg, Btg2, C19h1orf198, C1h11orf58, C1h19orf81, C1qa, C1qb, C1qbp, Capg, Casq2, Cav1, Cavin1, Cavin3, Ccl2, Ccl5, Ccn2, Cd320, Cd36, Cd48, Cd63, Cdc42, Cdh13, Cdkn1a,
Cebpd, Cfl1, Chst10, Cidea, Cnpy4, Col4a1, Copb2, Cops9, Coq3, Cox5a, Cox6a2, Cpt2, Crem, Cryab, Csrp1, Csrp3, Ctla2a, Ctsd, Ctsl, Ctss, Cuta, Cxcl9, Cyb5b, Cycs, Cyp1a1,
Cyp4b1, Cyp4f6, Dapk1, Depp1, Dlat, Dot1l, Dstn, Eci3, Ehd2, Eif2s1, Eif2s2, Eif4ebp1, Eif5, Enc1, Ephx2, Esam, F3, Faap24, Fam107a, Fam111a, Fdx2, Fgf9, Fh, Fhl1, Fitm1,
Fkbp1a, Fmc1, Fos, Foxa3, Gadd45a, Gatad2b, Gclm, Gdi2, Gfm1, Gfpt2, Glod5, Gpihbp1, Gstp1, Hacd1, Hadhb, Hmga2, Hmox1, Hnrnpa1, Hpcal1, Hprt1, Hspa5, Hspb6, Hspb7, Hspb8, Ibsp,
Icam2, Id1, Ier2, Ifngr1, Ifrd1, Iftap, Igfbp3, Il2rg, Inha, Inhbe, Ivns1abp, Jtb, Jun, Kcna2, Kcna5, Kcnt1, Klf9, Kmt2b, Lamp1, Lamtor1, Lcn2, Lcp1, Ldha, Ldhal1, Lgals8,
Lmcd1, Lmod2, LOC120101643, Lrg1, Lrpprc, Lsm12, Lyve1, Mag, Map2k5, Marcksl1, Mcee, Mcrip2, Med1, Micos10, Mif, Mmrn2, Mpst, Mrpl15, Mrps23, Mrps24, Msrb1, Naxe, Ndrg4, Ndufa10l1, Ndufaf8,
Ndufs7, Ngdn, Nit2, Nlgn2, Nop53, Npc2, Npm1, Obscn, P2rx5, P4hb, Pabir1, Parm1, Pcca, Pcna, Pdk1, Pdk2, Pdk4, Pdlim1, Pdlim3, Pdlim4, Penk, Per1, Pgam1, Pgm1, Phlda1,
Pkp2, Plat, Plin3, Pmpca, Pnpla2, Popdc2, Ppa1, Ppif, Ppm1f, Ppp1cc, Ppp1r15a, Ppp2r1b, Prdx1, Prdx2, Psma1, Psmc1, Psmc4, Psmd11, Psmd2, Psmd3, Psmd5, Psme1, Qki, Rab11a, Rab11b,
Rack1, Raly, Ramp2, Rapgef5, Rd3l, Resf1, Retsat, Rex1bd, Rexo2, RGD1561181, Rheb, Rhoc, Rnaset2, Rpl29, Rpl32, Rps10, Rps15, Rps17, Rps3a, Rps6, Rrad, RT1-Da, RT1-DMb, Rtn1, S100a9,
Schip1, Sdhb, Sdhd, Selenow, Sema6b, Septin2, Sert1, Sertad1, Sesn1, Sft2d1, Sh2d3c, Slc25a20, Slc25a3, Slc2a4, Slc7a6, Smad5, Smim7, Snw1, Snx3, Sparcl1, Spry1, Srgn, Srsf11, Srsf5, Stat3,
Swi5, Tacr1, Tagln2, Tbce, Tcp11l2, Tfg, Tgm2, Timm13, Timm23, Timp4, Tmbim6, Tmed2, Tmem14c, Tmem252, Tnfrsf12a, Tnnt2, Tob2, Tpm1, Tpm4, Trappc2l, Trib1, Trim63, Trir, Tsc22d1, Ttc19,
Tuba1b, Txnip, Ube2b, Unc119, Uqcc1, Uqcc2, Vegfb, Vps25, Vps51, Xirp1, Zfp36

Down-regulated or lower (289):
Mims1, Inpp5a, Hcfc1r1, Atp5f1c, Pyroxd2, Ybx3, Tmem147, Acox1, Ankrd9, Xpo7, Ankmy2, Dennd5a, Hspa8, Snx33, Cbx6, Tgfb3, Ppp1r14c, Marchf6, Actn2, Ankrd13c, Plcd3, Mybpc3, Rbbp6, Kmt5a, Ndufb11,
Miga2, Trim72, Arl8b, Clpx, Eef1g, Ccdc47, Chmp5, Usf2, Tppp3, Trak1, Hnrnpm, Coa5, Dsp, Uhrf2, Arl2bp, Ptp4a3, Nfib, Bckdk, Zeb1, Ywhah, Scn7a, Mier1, Ckm, Cox7b, Nudt4,
Htra3, Mavs, Tns1, Fbln5, Cggbp1, Macrod1, Rere, G0s2, Selenof, LOC685548, Sod2, Eln, Ddx50, Mrps35, Rxrg, Cnn1, Tmem38a, RGD1561639, Dlc1, Sirt5, Bzw2, Sox4, Rnf10, Pkdcc, Dcn,
Myadm, Vdac3, Gpcpd1, Zfp36l1, Ndufb7, Ppp2ca, Hnrnpk, Phb2, Mrfap1, Nnt, Larp4b, Slc12a7, Tspan3, Mxd4, LOC690109, Pacc1, Ankrd10, Amhr2, Pgk1, Lzts2, Aldh6a1, Pmp22, Pmvk, Gnb1, Hk1,
Glul, Baz1b, Cdv3l1, Cep85, Hltf, Trex1, Habp4, Ndufs2, Serbp1, Kank1, Atp5mc3, Ca3, Mpnd, Canx, Mfn2, Rbbp7, Ndufv2, Col4a5, Myh11, LOC100910558, Osbpl9, Rmnd5a, Kansl3, Hibadh, Sugp2,
Plpp3, Anapc5, Ola1, Kansl2, Rpsa, Uqcrh, Nek9, Ptpn11, Rhot1, Uba2, Gpc1, Trim35, Ahdc1, Tjp1, Alpk3, Afg3l2, Atp2b1, Rraga, Vps29, Ccng1, Kmt2c, Tmem204, Arhgap21, Sypl1, Bckdhb,
Sts, Ttn, Smap2, Egln1, Mgp, Son, Sln, Dnpep, Ddit4l, Hspb3, Tagln, Crat, Psme4, Rtl8a, Hmgn3, Ptgfrn, Dennd2b, Prr5l, Lsm14a, Msl2, Rrbp1, Ldb3, Wsb2, Idh3g, Sdcbp,
Pacsin2, St3gal6, Daam1, Park7, Ddc, Cs, Poglut3, Fundc1, Timm10, Atp1b1, Lix1l, Ubr5, Anp32e, Pcbp1, Obscn, Nexn, Itga7, Myl3, Ccn3, Nrbp2, Ccdc141, Churc1, Sorbs2, Wdr13, Cxxc5,
Dnlz, Smpd1, Doc2g, Nisch, Alas2, Slc25a4, Ccni, Cox7a2l, Sar1b, Mmp15, Prodh1, Hadh, Fhl2, Tsen34, Dusp3, Bag3, Tmem65, Ltbp4, Dync1li2, Irf2bpl, Tmpo, Otud4, Cul3, Dynll1, Rnase4,
Kcnk3, Mrpl28, Cipc, Ndufb5, Acadvl, Cisd1, Calm3, Prickle1, Agl, Tmcc2, Acads, Rpl23, Igfbp5, Pan3, Hrc, Spink8, Tmem82, Tubb4b, Rnpep, Stmn1, Tpm2, Dnaaf9, Flna, Ndufa5, Acadl,
Itgb1bp2, Cavin2, Slc35f5, Fblim1, Rps8, Vdac2, Slc30a9, Sh3bgr, Vim, Efr3a, Ptgr2, Pde4dip, Cdc5l, Cd74, Gja1, LOC100125365, Copa, Cpt1a, Ddi2, Cox8b, Fth1, Irx4, Cox10, Fat1, Dst,
Pts, Stard7, Sorbs1, Fbxo11, Ubl3, Pnrc1, Cpt1b, Ucp1, Btbd1, Tpt1, Arhgef7, Chpt1, Slc38a2, Amfr
